Organism: Rattus norvegicus
Source: Enrichr library TG GATES 2020
Set type: genes differentially expressed in rat or human cells and tissues after a compound
Resource: https://toxico.nibiohn.go.jp/english/

Genes (240):
Mid1ip1, Pfkfb3, Inhba, Svil, Tent5c, Stambpl1, Ccnd1, Baz1b, Arrdc4, Retreg1, Mtss1, Tjp1, Fabp12, Herpud1, Tbccd1, Alpl, Zfp68, RBM12B1, Nfe2l2, Cxcl1, Wasl, Plcxd2, Ppfibp2, Mthfr, Fmo3,
Zfp800, Cited2, Junb, Adora2b, Chmp1b, Tcf7l2, LOC100912151, Gpr146, Arhgap24, Palmd, Sds, Cela1, Dnaaf9, IGHM, Id4, Zcchc24, Ldaf1, Fcrla, Il1r1, 4933427D14Rikl, Slc34a2, Ell2, Tppp, Bcl3, Slc6a6,
Mab21l3, Ube2g2, Meis1, Dnajb6, Mt2, Xiap, Kcnj4, Ripk4, Sh2b2, Cyp7a1, Foxo1, Fkbp5, Khnyn, Znrf3, Ppargc1a, Slc25a32, Uri1, Eepd1, Brms1l, Zeb2, Dipk2a, Nutf2, Polg2, Zmynd8, Slc16a10,
Bmp4, Spsb1, Rarb, Usp2, Bcl6b, Lpin1, Ctdspl, Rbp1, Cep152, Irgm2, Ppcs, Cdk2ap2, Myorg, Zfp958l1, Foxp1, Tuba4a, Dtx4, Zkscan1, Slc25a29, Cers6, Igfbp1, Tspo, Pxmp4, Osgin1, Rtn4rl1,
Thoc5, Cdc23, Rb1, Rgs2, Slc10a2, Kmt2e, Anks4b, C11h21orf91, Senp7, Hamp, Tifa, Zfc3h1, Gask1b, Otub2, Lyst, Spsb4, Asl, Pex11a, Mkks, Kank1, Gadd45a, Pptc7, Rnf152, Lrig1, Onecut2,
Mbnl2, Lims2, Rab30, Acyp1, Itsn1, Abhd13, Palm2akap2, Zfp697, Lrrc28, Atxn7l1, Dapk2, Got1, Cyria, Pla2g12a, Rnf144a, Pnisr, LOC102555644, Xbp1, Ogt, Rsrp1, Trim14, Chka, Etfbkmt, Thbd, Lamc1,
Cpt1a, Trmt1l, Cdkn1a, Acer2, Coq10b, Klhl25, Poglut3, Igsf6, LOC102553917, B4galnt1, Slc25a15, Dnaaf10, Zfp385b, Slc25a33, Slc19a2, Peli2, Dcaf13, Baiap2l1, Mfsd2a, Mal2, Cped1, Snx24, Trib1, Als2cl, Rtp3,
Mapkapk2, Lpar6, Zfp467, Chd7, Meis2, Nfil3, Meox2, Nfkbiz, Ppp1r3b, Por, Gadd45b, Slc38a2, RGD1559600, P4ha1, Dipk1c, Gadd45g, Ift81, Hsph1, Prdm10, Klf9, LOC102546992, Rapgef5, Sys1, Bcl2l11, Sdc4,
Lgalsl, Nudt4, Kif21a, Zbtb4, Arl11, P2rx5, Ccdc117, Ablim3, Per2, Rassf6, Klf11, LOC100912167, Lrrc8c, Alx1, Rgs16, Grem2, Kcnh1, Slc41a3, Mtmr7, Wipi1, Hhex, Id1, LOC102555400, Ppargc1b, Pkdcc,
Stat3, Gipc3, Luc7l1, Edem1, Zfp422, Il6r, Alas1, Tent4a, Atp1b1, Sephs2, C1h19orf12, Ankrd44, Rab33b, Rtp4, Pdk4

Gene list: 3hr tacrine
